Organism: Homo sapiens
Source: Harmonizome dataset Tahoe Therapeutics Tahoe 100M Perturbation Atlas
Set type: drug perturbation
Association: gene-drug perturbation associations by differential expression of gene following drug perturbation
Measurement: gene expression by RNA-seq

Increased expression (100):
PDE4D, NLGN1, YAP1, DCBLD2, RRM2, HSP90AB1, HMGA2, HSP90AA1, HNRNPA2B1, PCDH7, PPP6R3, DST, HSPA8, ROBO2, HIVEP2, SEMA3C, HNRNPH1, TMSB10, CUBN, LDHA, WWOX, BIRC3, INTS6, SMC4, FTL,
TEAD1, SERPINB2, HSP90B1, CMIP, CELF2, TENM3, ASPH, CALR, LOC112694756, CCN2, HUWE1, CPNE1, AREG, CLTC, ADIPOR2, TRIO, FUS, ITGB1, HNRNPA1, SPTBN1, ADGRG6, DYNC1H1, DENND5A, ATP11A, LPP,
LRMDA, ERC1, MACF1, TBL1XR1, NONO, EEF2, NFAT5, WNK1, UBR4, EIF4G2, DOCK1, MKI67, HSPA9, IMMP2L, ZSWIM6, TPI1, ZFAND3, AGAP1, USP9X, EIF4A2, MYH9, ERRFI1, STIP1, NUMA1, FLNA,
PRIM2, DDX5, EXOC4, TPT1, POLA1, PRKDC, MARCHF4, OLR1, PDGFC, CANX, ALDH1A1, HNRNPU, HELLS, PRKCE, SRRM2, MED13L, TEAD4, RPS19, RPL31, CAP1, CCSER1, SYNE2, ETV6, TRAPPC9, RAD51B

Decreased expression (100):
- GAPDH (glyceraldehyde-3-phosphate dehydrogenase)
- SMURF2 (SMAD specific E3 ubiquitin protein ligase 2)
- HMGA1 (high mobility group AT-hook 1)
- EHBP1 (EH domain binding protein 1)
- PTMS (parathymosin)
- NR5A2 (nuclear receptor subfamily 5 group A member 2)
- DPYD (dihydropyrimidine dehydrogenase)
- ZBTB20 (zinc finger and BTB domain containing 20)
- RBM25 (RNA binding motif protein 25)
- KLHL24 (kelch like family member 24)
- CLDN1 (claudin 1)
- ANKUB1 (ankyrin repeat and ubiquitin domain containing 1)
- ITGBL1 (integrin subunit beta like 1)
- MMP12 (matrix metallopeptidase 12)
- ANKRD12 (ankyrin repeat domain 12)
- BCHE (butyrylcholinesterase)
- CARD16 (caspase recruitment domain family member 16)
- VIM (vimentin)
- SRGAP1 (SLIT-ROBO Rho GTPase activating protein 1)
- SLC38A2 (solute carrier family 38 member 2)
- WDR43 (WD repeat domain 43)
- HSPB1 (heat shock protein family B (small) member 1)
- TSPAN5 (tetraspanin 5)
- GARS1 (glycyl-tRNA synthetase 1)
- ZFR (zinc finger RNA binding protein)
- WASF2 (WASP family member 2)
- LARP1 (La ribonucleoprotein 1, translational regulator)
- SBF2 (SET binding factor 2)
- FBXO11 (F-box protein 11)
- STRN3 (striatin 3)
- DHX36 (DEAH-box helicase 36)
- UGCG (UDP-glucose ceramide glucosyltransferase)
- ESCO1 (establishment of sister chromatid cohesion N-acetyltransferase 1)
- RSL1D1 (ribosomal L1 domain containing 1)
- TMEM123 (transmembrane protein 123)
- IFIH1 (interferon induced with helicase C domain 1)
- PATJ (PATJ crumbs cell polarity complex component)
- ARHGAP12 (Rho GTPase activating protein 12)
- S100A6 (S100 calcium binding protein A6)
- THOC2 (THO complex subunit 2)
- PIK3CA (phosphatidylinositol-4,5-bisphosphate 3-kinase catalytic subunit alpha)
- FBXL2 (F-box and leucine rich repeat protein 2)
- PRR11 (proline rich 11)
- RPS6KA5 (ribosomal protein S6 kinase A5)
- JMJD1C (jumonji domain containing 1C)
- RAD23A (RAD23 nucleotide excision repair protein A)
- NABP1 (nucleic acid binding protein 1)
- NIPSNAP2 (nipsnap homolog 2)
- FBXL20 (F-box and leucine rich repeat protein 20)
- SEC22A (SEC22 homolog A, vesicle trafficking protein)
- TSC22D2 (TSC22 domain family member 2)
- CCNL1 (cyclin L1)
- RPS2 (ribosomal protein S2)
- RAP1GDS1 (Rap1 GTPase-GDP dissociation stimulator 1)
- ANKHD1 (ankyrin repeat and KH domain containing 1)
- PRKRIP1 (PRKR interacting protein 1)
- NUP58 (nucleoporin 58)
- PHLDA1 (pleckstrin homology like domain family A member 1)
- TNFRSF10B (TNF receptor superfamily member 10b)
- MGAT4C (MGAT4 family member C)
- U2SURP (U2 snRNP associated SURP domain containing)
- PREPL (prolyl endopeptidase like)
- PNPT1 (polyribonucleotide nucleotidyltransferase 1)
- ZDHHC17 (zDHHC palmitoyltransferase 17)
- PTMA (prothymosin alpha)
- PRKCI (protein kinase C iota)
- EIF2AK1 (eukaryotic translation initiation factor 2 alpha kinase 1)
- DTNA (dystrobrevin alpha)
- SLC4A7 (solute carrier family 4 member 7)
- ADAM9 (ADAM metallopeptidase domain 9)
- RBMS2 (RNA binding motif single stranded interacting protein 2)
- SESN2 (sestrin 2)
- ARL5B (ARF like GTPase 5B)
- LMO7 (LIM domain 7)
- SLC38A1 (solute carrier family 38 member 1)
- S100A10 (S100 calcium binding protein A10)
- CSNK1A1 (casein kinase 1 alpha 1)
- PPP2R2A (protein phosphatase 2 regulatory subunit Balpha)
- LOC102724023 (glutamine amidotransferase class 1 domain containing 3B)
- MAP4 (microtubule associated protein 4)
- CD55 (CD55 molecule (Cromer blood group))
- RPL8 (ribosomal protein L8)
- PIK3C2A (phosphatidylinositol-4-phosphate 3-kinase catalytic subunit type 2 alpha)
- PNRC1 (proline rich nuclear receptor coactivator 1)
- MARCHF7 (membrane associated ring-CH-type finger 7)
- MYADM (myeloid associated differentiation marker)
- GGNBP2 (gametogenetin binding protein 2)
- FNBP4 (formin binding protein 4)
- BRAF (B-Raf proto-oncogene, serine/threonine kinase)
- CCNI (cyclin I)
- MTREX (Mtr4 exosome RNA helicase)
- FOXK2 (forkhead box K2)
- KIF18B (kinesin family member 18B)
- PUM2 (pumilio RNA binding family member 2)
- BIRC6 (baculoviral IAP repeat containing 6)
- PLEKHA5 (pleckstrin homology domain containing A5)
- HMGCS1 (3-hydroxy-3-methylglutaryl-CoA synthase 1)
- WDR75 (WD repeat domain 75)
- LARS1 (leucyl-tRNA synthetase 1)
- ZNF652 (zinc finger protein 652)

Gene set: Oxaliplatin_A-427
Oxaliplatin perturbation in A-427 cell line (Tahoe Therapeutics)
